CPC020 HA1E 6H-BRD-K88868628-10.0
Homo sapiens, Enrichr library LINCS L1000 Chem Pert

Set type: genes differentially expressed after treatment with a drug or compound
Resource: https://clue.io/

Up-regulated or higher (167):
ITGB3, DICER1, ALMS1, FOXG1, BCL2L10, C2orf42, GYS1, SMC1A, HNF4G, CARMIL1, CLBA1, FAM149B1, GPATCH1, KHDRBS1, FOXC2, CCZ1, GJB3, APOC1, MTCL1, AAK1, PTPRF, ITGA7, BAG4, ATG12, BCLAF1,
TLCD3A, HSP90B1, FPGS, COLQ, HUS1, ALX3, FAIM, UTP14A, HDAC6, IGHM, CTF1, PAX4, NPTN, LDLRAP1, GJB5, SPAG7, HSPH1, LHCGR, PLK1, GPR107, ABCA4, ATXN2L, EN1, COL1A1, CCR9,
CACNA1D, ZKSCAN4, HOMER2, DPM2, NOTCH1, SIRT3, CD4, CALU, DPF2, BCL10, ZNF91, HIGD1B, EIF4B, NPEPL1, REEP4, CEP76, ARHGAP35, CGGBP1, GTF2E2, RAD50, ALPG, GPR22, ASPN, DHRS12, OGT,
DCAF11, GCFC2, ADD3, KCNJ12, ITCH, KNL1, ZNF821, AURKA, PLCE1, SH3BP5, EGFR, PTK2B, BHLHE40, ADH5, BCKDK, ISOC1, ADCYAP1, ARHGAP19, FBXL12, EPS8, CCL25, FOXRED2, ABCA6, AP2S1, NTRK2,
DYNC1LI1, HDC, PTMA, ITGA2B, ATXN7L1, CDC42EP1, NREP, ALG8, CLDN7, APOE, ARL6IP1, COL10A1, CNMD, AGL, PKLR, EMC7, DDX19A, CPD, LAX1, TANK, KANSL1L, ALDH3A1, AASS, ESR1, ARHGDIA,
RPA1, INHBE, AMACR, AMDHD2, ZNF586, APEH, LAP3, CD44, CACNG5, REG1CP, LDLR, ZC3H7B, CLN3, CAPNS1, CFH, BSPRY, CCT8L2, MAB21L1, HEMK1, RNH1, DNTTIP2, ASMT, FLJ42627, ABCA5, CSNK2A1,
POLD4, ATP1A1, NOS3, MELK, EIF1AX, COQ8A, CA4, PKP3, LLPH, DNAH6, AQP1, ADAMTS7, ZWILCH, HLA-DRA, EPHA3, UBE2C, ZNF862

Down-regulated or lower (65):
- ABCE1 (ATP binding cassette subfamily E member 1)
- ACAA1 (acetyl-CoA acyltransferase 1)
- ACOX1 (acyl-CoA oxidase 1)
- ACSL1 (acyl-CoA synthetase long chain family member 1)
- ADA (adenosine deaminase)
- ADK (adenosine kinase)
- AFM (afamin)
- ALDH9A1 (aldehyde dehydrogenase 9 family member A1)
- ALDOA (aldolase, fructose-bisphosphate A)
- ARHGAP25 (Rho GTPase activating protein 25)
- ASF1B (anti-silencing function 1B histone chaperone)
- ATF7IP (activating transcription factor 7 interacting protein)
- ATXN2L (ataxin 2 like)
- B3GALT2 (beta-1,3-galactosyltransferase 2)
- B3GNT3 (UDP-GlcNAc:betaGal beta-1,3-N-acetylglucosaminyltransferase 3)
- CALCB (calcitonin related polypeptide beta)
- CCL8 (C-C motif chemokine ligand 8)
- CCND3 (cyclin D3)
- CD8B (CD8 subunit beta)
- CLEC1B (C-type lectin domain family 1 member B)
- CNOT8 (CCR4-NOT transcription complex subunit 8)
- CRYZ (crystallin zeta)
- CSGALNACT2 (chondroitin sulfate N-acetylgalactosaminyltransferase 2)
- CTDP1 (CTD phosphatase 1)
- CTDSP1 (CTD small phosphatase 1)
- CTTN (cortactin)
- CYP2A7 (cytochrome P450 family 2 subfamily A member 7)
- DCAF7 (DDB1 and CUL4 associated factor 7)
- DDR1 (discoidin domain receptor tyrosine kinase 1)
- DDX49 (DEAD-box helicase 49)
- DLX2 (distal-less homeobox 2)
- DTNA (dystrobrevin alpha)
- DYNC1LI2 (dynein cytoplasmic 1 light intermediate chain 2)
- DYRK2 (dual specificity tyrosine phosphorylation regulated kinase 2)
- EIF5B (eukaryotic translation initiation factor 5B)
- F3 (coagulation factor III, tissue factor)
- FAM182B (family with sequence similarity 182 member B)
- FER1L4 (fer-1 like family member 4 (pseudogene))
- GMNN (geminin DNA replication inhibitor)
- GNG13 (G protein subunit gamma 13)
- GOSR2 (golgi SNAP receptor complex member 2)
- HAVCR1 (hepatitis A virus cellular receptor 1)
- HRH3 (histamine receptor H3)
- INTS9 (integrator complex subunit 9)
- ISL1 (ISL LIM homeobox 1)
- L1CAM (L1 cell adhesion molecule)
- LHX2 (LIM homeobox 2)
- MAP4K4 (mitogen-activated protein kinase kinase kinase kinase 4)
- MFNG (MFNG O-fucosylpeptide 3-beta-N-acetylglucosaminyltransferase)
- MIIP (migration and invasion inhibitory protein)
- NR0B1 (nuclear receptor subfamily 0 group B member 1)
- NR4A3 (nuclear receptor subfamily 4 group A member 3)
- OR10J1 (olfactory receptor family 10 subfamily J member 1)
- PDE4DIP (phosphodiesterase 4D interacting protein)
- PIK3R4 (phosphoinositide-3-kinase regulatory subunit 4)
- PLEKHH3 (pleckstrin homology, MyTH4 and FERM domain containing H3)
- PPIB (peptidylprolyl isomerase B)
- PPIC (peptidylprolyl isomerase C)
- PPIG (peptidylprolyl isomerase G)
- QPCTL (glutaminyl-peptide cyclotransferase like)
- RALA (RAS like proto-oncogene A)
- TSPAN4 (tetraspanin 4)
- VARS1 (valyl-tRNA synthetase 1)
- XBP1 (X-box binding protein 1)
- ZNF274 (zinc finger protein 274)
